CPC019 PC3 6H-BRD-K55827386-10.0
Homo sapiens, Enrichr library LINCS L1000 Chem Pert

Set type: genes differentially expressed after treatment with a drug or compound
Resource: https://clue.io/

Up-regulated or higher (18):
- ABCE1 (ATP binding cassette subfamily E member 1)
- ACTL6B (actin like 6B)
- ASAP3 (ArfGAP with SH3 domain, ankyrin repeat and PH domain 3)
- ATF1 (activating transcription factor 1)
- CASP1 (caspase 1)
- CMAS (cytidine monophosphate N-acetylneuraminic acid synthetase)
- CREB1 (cAMP responsive element binding protein 1)
- CYLD (CYLD lysine 63 deubiquitinase)
- DNAI2 (dynein axonemal intermediate chain 2)
- ESR1 (estrogen receptor 1)
- ITSN1 (intersectin 1)
- KATNA1 (katanin catalytic subunit A1)
- LRPAP1 (LDL receptor related protein associated protein 1)
- NALF2 (NALCN channel auxiliary factor 2)
- NR2E3 (nuclear receptor subfamily 2 group E member 3)
- NR3C1 (nuclear receptor subfamily 3 group C member 1)
- PVR (PVR cell adhesion molecule)
- ZNF821 (zinc finger protein 821)

Down-regulated or lower (10):
CRCT1 PCMT1 HAVCR1 HUS1 CUL4A PTPN21 RARB CEP104 DUSP4 ITIH4
